Organism: Homo sapiens
Source: Enrichr library LINCS L1000 Chem Pert
Set type: genes differentially expressed after treatment with a drug or compound
Resource: https://clue.io/

Up-regulated or higher (235):
MARS1, ZNF10, UBQLN2, AKAP9, GRIK2, DICER1, NR0B1, PDLIM4, RASGRP2, GMDS, HSPH1, KDM3A, CHAF1A, COL4A3, ACD, HINT1, CLIP1, YME1L1, HNF4G, CBX3, CMAS, ITPR1, DDX31, ARHGAP12, BLTP2,
GSC2, EDEM3, FSD1, CD44, NR3C1, MYCBP, AQP1, ATP1B1, ATOSB, PAGR1, PRC1, AKAP8L, NPRL3, ITIH4, DENND5B, CPD, TFPI, VCAM1, TBC1D1, BCL7C, IVD, BAP1, CHD8, MOCS2, HNRNPAB,
OPRPN, DAP, TRAM2, ELAC2, PTPRF, TGFB2, CTBP2, COPS8, REG1CP, ITGB1BP1, PTMA, AP2S1, CD163, EXOSC4, NFKBIB, TAF1A, ABCB4, ITGB3, ZNF492, TBC1D9B, DLGAP4, CNTNAP2, ODR4, INKA2, BRD3OS,
IBTK, NRXN3, MSX1, CGA, BTN3A3, EI24, KLHL27, IL13RA1, KCND3, ITGBL1, GSTA3, AKR1B1, DYNLT3, LAP3, C1orf116, DNASE1L2, ERO1A, RAD50, PLCE1, FBXO9, LILRA2, HUNK, LOXL1, NREP, CLN5,
PCBD1, MTCL2, UBE2C, MPZL1, ABI2, PGGT1B, PCNA, UBAP2L, PTK2B, IGHMBP2, ENPP1, NABP1, ADAMTS7, HUS1, CACNA1B, P4HA2, C5, LILRB3, HACL2, MPP3, SOS2, PHGDH, IPPK, IGHM, AASS,
JMJD7, PNLIPRP2, MRM1, SLC27A3, IL6ST, C11orf71, MAPK1IP1L, KDM4A, ZNF33B, ITPK1, OAT, CCDC59, KRT5, APMAP, UTP14A, SLC19A4P, MPIG6B, AMPH, CDC14B, ITGA2B, HMOX1, NPTN, CAPN10, MTA2, CCL25,
CHAC1, ESR1, HSP90B1, LOXL2, THY1, PPP3CA, KIF15, PPP2R3B, CCKBR, KLHL26, CALM3, ABR, DYNC1LI1, SULT1E1, ZNF586, CFH, ARHGAP28, COIL, ARC, PAX4, ARSD, A4GALT, SIGLEC8, MYCBP2, RFC5,
WWC2, PPFIBP1, DTNA, AURKA, UBR7, FOXC2, CCND2, SZRD1, TXNRD1, PROM1, LOC100508797, ABCA3, TAF4, CCDC6, HERC6, AURKB, WASHC3, PRPF18, ITGB1, OGFRL1, TJAP1, IRS4, RGS9, CYP2C18, LSM14A,
ATP5F1D, ANGEL2, LOX, KIF18B, LMX1B, DDX28, COPS7B, POU5F1P4, AK2, GMFB, NR0B2, BSPRY, LDAH, CXCR5, TLL2, MELK, HADHA, MARCKS, VWA7, PRCP, KCNK1, GNG5, GTF2E2, ZNF329, CEP104,
ADCYAP1, AKR7A2, PLA2G2E, GRM1, APOE, HAVCR1, GAPDH, OR7A5, RTN3, CBFA2T2

Down-regulated or lower (258):
AASDHPPT, ABCD1, ABHD5, ACACA, ACSBG1, ADAM20, ADAM5, ADAMTS9, ADCY2, ADGRB3, ADK, ADO, ADSS2, AKAP10, AKAP6, AKT1, AKT3, ALAD, ALX3, AMBN, ANGPT2, ANPEP, AP1M2, AP4E1, ARF1,
ARFRP1, ARHGAP11A, ARHGAP25, ARHGAP33, ARID1A, ARPP19, ARTN, ASAP3, ASB1, ASGR2, ASMT, ATF7IP, ATP5MG, ATP6V0A2, ATP6V1D, ATP7A, ATXN7L1, B4GALT1, B4GALT2, BABAM2, BBIP1, BCAT1, BFAR, BHLHE40, BID,
BLOC1S1, BMP1, BNC1, C2, CA14, CACNA1I, CALD1, CALHM2, CALM3, CALR, CAPNS1, CAPRIN1, CAPRIN2, CARD10, CASP2, CBLB, CCDC33, CCDC85B, CCDC92, CCN2, CCR10, CD27, CD55, CD69, CDC14B,
CDK10, CDK19, CDKN2D, CEACAM5, CENPM, CEP57, CES2, CES3, CHD4, CIAO1, CIB2, CISD1, CLDN18, CLDN7, CLEC4M, CLEC5A, CLIC4, CLPP, CLTB, CLUL1, CLXN, CMAHP, CNTFR, CNTNAP1, COL19A1,
COL4A6, COPB2, CPNE6, CPS1, CPS1-IT1, CPSF1, CPSF7, CREBBP, CREBZF, CSNK2A1, CSPG4, CSTF1, CTAG2, CTNNA1, CTTN, CYP17A1, CYP1A1, DAAM2, DAXX, DCK, DEGS1, DEPDC5, DHRS2, DHRS7B, DLD,
DLK2, DNAH3, DOK2, DOK4, DSCR4, DTX3, DUSP3, DYRK1B, EBP, ECEL1, ECM1, EFNA4, EGFR, EIF1AX, ELF4, ELK1, EMC9, EMP1, EPB41L1, EPRS1, ERG, EVA1B, EVX1, FAM216A, FASTKD2,
FBXO11, FBXW4P1, FCGR2C, FDPS, FERMT1, FERMT2, FGFR1, FH, FLT1, FN1, FOXG1, FOXO1, FPGT, FXR1, FXR2, FXYD6, GAA, GAB2, GABPB1-IT1, GABRP, GALR3, GAS2L1, GCAT, GFER, GFI1B,
GFRA3, GGA3, GH1, GINS1, GJA4, GOLGB1, GPATCH8, GREM1, GUK1, H2AZ2, H2BC8, HACD3, HADHB, HAO1, HBB, HCN2, HDGFL3, HDLBP, HFE, HIPK3, HLA-DMA, HOXB6, HSD17B12, HSPA1A, HSPB1,
IARS2, IHH, ILRUN, ITGAE, KDSR, KIF14, LAGE3, LINC00574, LINC01565, LPGAT1, LRRC41, LSR, NPRL2, NPRL3, NRAS, NRIP1, NT5DC2, NTRK2, OXSM, PCM1, PEBP1, POP4, POU4F2, PRKACA, PRKACB,
PRSS23, PSME1, PTPN1, PUM2, RAB27A, RADX, RC3H2, RMC1, RPL23AP7, RPS6KA1, RUVBL1, SATB1, SESN1, SHC1, SLC39A4, SNHG20, ST3GAL5, STAT5B, SUGCT, TBC1D31, TEDC2, TLE6, TNFRSF21, TNFRSF4, TOP2A,
TOR1A, TSPAN3, TSR3, TXNL4B, UFM1, YWHAH-AS1, ZMYM2, ZNF821

Set: CPC006 A375 24H-ct-200783-10.0
